CPC001 PC3 24H-zk 164015-10.0
Homo sapiens, Enrichr library LINCS L1000 Chem Pert

Set type: genes differentially expressed after treatment with a drug or compound
Resource: https://clue.io/

Up-regulated or higher (102):
CNPY2, HNRNPH3, ALDH1L1, KIF5B, ATXN10, AP2S1, CA14, PMPCA, CCL25, COL1A1, CEP72, ATXN2L, MNAT1, PROS1, ADCY2, NR2F6, GPD2, PAX4, IFT122, DTL, GRN, FLJ42627, PNLIPRP2, SNCA, CCL17,
HOXA11, ST3GAL6, NOTCH1, TCP11L1, RARB, CD93, PTK2B, PSMG1, SLC27A3, ASRGL1, BTF3P11, AKT3, IGF1R, ASAP2, SMC1A, PKLR, ARID5B, CTRB2, EDA, DLEC1, DIPK2B, KIRREL1, DNAH9, RAP1GAP, CALY,
CEP76, CDKN2D, CBLL1, JPT2, CD40, CCDC106, NOLC1, NFATC3, APEH, ZNF362, NVL, ITGB3, AHNAK, ALDH3A2, FBXL12, COPZ2, CORO1A, COL8A2, PSIP1, CPD, AKR1C2, C2CD5, OPCML, EPOR, MARK1,
HSD17B11, CTBP2, PLCE1, AP1S1, OR2B2, CACYBP, CCND1, DUSP22, CLDN7, TRAPPC3, CASP10, DSG2, CRY2, AKT1, JUN, ADH5, GHR, CUEDC1, DNMT3L, APOE, NPBWR2, ATF1, FOXN3, MAIP1, CHMP1B,
H3C3, SIRT3

Down-regulated or lower (28):
- TCEA2 (transcription elongation factor A2)
- BMP2K (BMP2 inducible kinase)
- BMP1 (bone morphogenetic protein 1)
- OXCT1 (3-oxoacid CoA-transferase 1)
- PER2 (period circadian regulator 2)
- HGF (hepatocyte growth factor)
- PDE4DIP (phosphodiesterase 4D interacting protein)
- RMC1 (regulator of MON1-CCZ1)
- GPX7 (glutathione peroxidase 7)
- DENND6B (DENN domain containing 6B)
- USP7 (ubiquitin specific peptidase 7)
- GLYR1 (glyoxylate reductase 1 homolog)
- RAI14 (retinoic acid induced 14)
- H3-3B (H3.3 histone B)
- TOR1A (torsin family 1 member A)
- ATG3 (autophagy related 3)
- GABRR2 (gamma-aminobutyric acid type A receptor subunit rho2)
- ZNF787 (zinc finger protein 787)
- ALPK1 (alpha kinase 1)
- ADGRB3 (adhesion G protein-coupled receptor B3)
- PHGDH (phosphoglycerate dehydrogenase)
- DAXX (death domain associated protein)
- NPEPL1 (aminopeptidase like 1)
- CELA2B (chymotrypsin like elastase 2B)
- ADCK2 (aarF domain containing kinase 2)
- ZNHIT3 (zinc finger HIT-type containing 3)
- ITPKA (inositol-trisphosphate 3-kinase A)
- EIF4G1 (eukaryotic translation initiation factor 4 gamma 1)
